Organism: Mus musculus (genes given as human orthologs)
Source: Harmonizome dataset RummaGEO Gene Perturbation Signatures
Set type: gene perturbation
Association: gene-gene perturbation associations by differential expression of genes across RNA-seq samples from NCBI GEO
Measurement: gene expression by RNA-seq

Increased expression (969):
ABCA5, ABCB10, ABCC5, ABCG2, ACADVL, ACOX2, ACP3, ACY3, ADAMTSL5, ADCY9, ADD1, ADGRA3, ADGRE5, ADGRG1, ADGRG2, ADGRL2, AEBP1, AFDN, AGO4, AGPAT1, AGPAT3, AHNAK, AHR, AIG1, AK1,
AKAP7, ALDH2, ALDOC, ALG1, ALOX12, ALPK3, AMIGO2, AMOTL2, AMPD2, AMPD3, AMT, ANGEL1, ANGPT1, ANO9, ANPEP, ANXA7, AP3M2, APBB1, APLP2, APOA1, APOE, APP, ARHGAP12, ARHGAP29, ARHGAP31,
ARHGEF12, ARHGEF16, ARHGEF5, ARMC3, ARPIN, ARRB1, ARRDC4, ART3, ART4, ASCC3, ASPH, ATP11A, ATP2A3, ATP6V0E2, ATP6V1G2, ATP8A1, ATP8B2, B3GALT1, BBS10, BBS2, BCL2L1, BCL6B, BCL9L, BEST1, BEX2,
BEX4, BGN, BLVRB, BMERB1, BMP4, BMP8A, BMPR1A, BOC, BRD3OS, BTC, C11orf68, C17orf58, C19orf67, C1orf116, C1orf56, C1QTNF6, C1RL, C2orf81, C3orf70, C8orf88, C9orf152, CADPS2, CALML4, CAMK2D, CAPN3,
CAPN5, CAPS2, CARD10, CATSPERG, CAV2, CAVIN1, CAVIN2, CAVIN3, CBR3, CBX6, CBX7, CC2D2A, CCDC112, CCDC126, CCDC136, CCDC160, CCDC27, CCDC60, CCDC85C, CCDC91, CCM2L, CCN3, CCND2, CCND3, CCNL2,
CCSER2, CD248, CD302, CD38, CD55, CD63, CD81, CD9, CDC42BPA, CDCP1, CDH15, CDK17, CDKN1C, CEMIP2, CENPT, CEP170B, CERS4, CERS5, CFAP20, CFTR, CHAD, CHCHD7, CHD7, CHRNB4, CHST10,
CHST15, CHST2, CHST7, CIMAP1B, CISH, CLCN2, CLDN10, CLDN12, CLDN5, CLEC14A, CLEC1A, CLEC1B, CLEC4G, CLEC7A, CLIP3, CLSTN1, CLSTN3, CLTB, CLU, CMAS, CNKSR1, CNKSR3, CNOT12, COL16A1, COL4A1,
COL4A6, COQ8A, CORO2B, COX4I2, CPEB4, CPLX2, CPM, CPNE8, CPT1C, CPXM1, CRACD, CRACR2B, CREB3L4, CREBL2, CREG1, CRIM1, CRTC2, CRY2, CRYBB1, CRYZ, CSAD, CSGALNACT1, CST6, CTDSP1, CTDSP2,
CTNNA1, CTNNAL1, CTNND1, CTSF, CTSL, CTTN, CUX2, CX3CL1, CYP26B1, CYP2U1, CYP4V2, CYTH3, CYYR1, DAG1, DCTN1, DDIT3, DDX25, DENND2C, DENND2D, DENND4A, DGKA, DIAPH1, DIXDC1, DLG5, DLL4,
DOCK1, DOCK6, DOCK9, DST, DSTN, DUS2, DUSP26, DUSP3, ECE1, ECM1, ECSCR, EDA2R, EDAR, EEPD1, EFNA1, EFNB2, EGFL8, EHD2, EHD3, EID2, ELAPOR1, ELMO3, ELOVL4, EMC1, EME2,
ENGASE, ENPP4, ENPP5, EPB41, EPB41L4B, EPHB4, EPHX1, EPOR, EPS8L2, ERLN, ERP27, ESAM, EVA1B, EVC, EVC2, EVI5L, EXD2, EXOC6B, EYA2, EZH1, F10, F11R, F2R, FADS1, FADS2,
FAM110A, FAM110C, FAM135A, FAM171A1, FAM171B, FAM43A, FAP, FARP1, FAS, FBXO10, FBXO27, FBXO9, FBXW10, FBXW11, FCGRT, FCHO2, FCN1, FETUB, FEZ1, FGD5, FGFR1, FGFR3, FHDC1, FHIP1B, FHL1,
FKBP10, FKBP9, FLRT1, FLYWCH1, FLYWCH2, FN3K, FNDC4, FNIP2, FNTA, FOXA3, FOXD2, FOXO1, FRMD4B, FRS2, FRYL, FSCN1, FSD2, FSTL1, FURIN, FXYD1, FZD4, FZD6, FZD7, G0S2, GAA,
GABARAP, GABARAPL1, GABRE, GALC, GALNT4, GALNT7, GARRE1, GAS2L1, GASK1A, GATA2, GATA3, GBA2, GDA, GDF3, GFI1B, GFPT1, GHRL, GIMAP4, GIMAP8, GJB3, GLIPR1L1, GLUL, GNB5, GNG11, GNS,
GOLM2, GOPC, GP1BA, GP9, GPRASP1, GPRASP2, GPX3, GRB10, GSTT1, GUCY1A1, GUCY1B1, GYPC, H1-2, HACD4, HDAC11, HGFAC, HGSNAT, HID1, HIF3A, HMGN3, HOXA5, HOXA6, HOXB5, HOXB6, HOXB7,
HOXB9, HPN, HS3ST1, HSBP1L1, HSCB, HSF4, HSPB6, HSPB8, HTR2A, HTRA3, ICA1, ICA1L, IDNK, IFRD1, IFT172, IFT43, IGF1, IGF2, IGF2BP2, IGF2R, IGSF10, IGSF9B, IKBKE, IL11RA, IL27,
IL27RA, IL4, IL6ST, ILRUN, IMPACT, INAFM1, INF2, INHA, INHBA, INKA1, INSIG1, INSRR, IP6K1, IQCB1, IRAK3, IRF6, ISCA1, ISL1, ITGA5, ITGA6, ITGB3, ITPKA, ITPR1, ITPRID2, ITSN1,
JAG1, JAG2, JAK1, JAK2, JAM2, JAM3, JCAD, JUP, KALRN, KANK1, KAZALD1, KCNAB2, KCNIP3, KCNJ5, KCNK5, KHDRBS3, KHK, KIAA1958, KIAA2012, KICS2, KIF1B, KIF21A, KIFC2, KIZ, KLF10,
KLF6, KLF8, KLF9, KLHDC9, KLHL13, KLHL4, KRT18, KRT8, LAMA4, LAMA5, LAMC1, LANCL3, LBHD2, LCN12, LDB2, LDHD, LDLRAP1, LGR4, LHCGR, LINGO4, LMBR1, LMCD1, LMNA, LOC728392, LONP2,
LOXL3, LPAR6, LRP10, LRRC17, LRRC32, LRRC8D, LSR, LSS, LTBP4, LZTS1, LZTS2, MADD, MAFF, MAGED1, MAGED2, MAMDC2, MAP1LC3A, MAP4K2, MAPK12, MAPK3, MARVELD1, MAU2, MECOM, MED12L, MEIS1,
MESP2, METTL24, MFAP2, MFHAS1, MFSD2B, MINDY1, MLLT3, MLPH, MMRN1, MORC4, MORN4, MPDZ, MPG, MPL, MPP2, MPZL1, MRAS, MROH1, MSRB2, MTCL2, MTFR1L, MTSS2, MTUS1, MUC1, MXRA8,
MYCBP2, MYCN, MYCT1, MYH10, MYLK, MYO15A, MYO1D, MYO5C, MYO7A, MYOF, MYOM1, NAB2, NACC2, NADK2, NAV2, NBEA, NCKAP1, NDN, NDNF, NDRG2, NDRG3, NDRG4, NEB, NEDD4, NEO1,
NET1, NEURL3, NFE2L1, NFIX, NFKB2, NHERF2, NIBAN2, NIPSNAP2, NKAPL, NOD1, NOL4L, NOL6, NOTCH3, NOXA1, NPAS3, NPDC1, NPR1, NPR2, NRBP2, NRG4, NRIP1, NRK, NSMAF, NSMF, NT5C3A,
NTF4, NUDT17, NUPR1, OAF, OBSCN, OBSL1, OCLN, OCRL, OPHN1, OSGIN1, OTUB2, P2RX1, P2RX6, P2RY1, P3H3, P3H4, PABPC4L, PAFAH1B2, PAFAH2, PALLD, PALS2, PANX2, PAQR7, PBX1, PBX3,
PCDH7, PCDHGA4, PCDHGC4, PCLO, PCMTD1, PDE2A, PDE6H, PDE8A, PDE9A, PDGFB, PDGFC, PDGFD, PDK4, PDLIM1, PDLIM7, PDZD2, PDZK1IP1, PEX11A, PF4, PGAP4, PGAP6, PGLYRP2, PHACTR1, PHF1, PIK3IP1,
PIK3R1, PIK3R4, PINK1, PIR, PKD2, PKIA, PKN1, PKN3, PKP2, PLAGL1, PLAGL2, PLCB1, PLCB4, PLCL1, PLEKHB1, PLEKHG1, PLEKHG6, PLK2, PLPP3, PLS3, PLSCR2, PLSCR4, PLXDC2, PLXNA1, PLXNA4,
PLXNB2, PLXNC1, PMEPA1, PNPO, PODNL1, PODXL, POGK, POLM, PORCN, POU2AF3, PPFIBP2, PPIC, PPP1R16B, PRDM16, PRELP, PRICKLE1, PRKAR1B, PRKAR2B, PRKCA, PRKCH, PRKCQ, PRKD1, PRKG1, PRNP, PROCR,
PROM2, PROS1, PRR5, PRRC2B, PRRG2, PRUNE2, PRXL2A, PSEN2, PSMA1, PSMA8, PTGES, PTGS1, PTK2B, PTPN14, PTPN21, PTPRJ, PTTG1, PTTG1IP, PWWP3B, PXN, PXT1, PYGM, PYROXD2, RAB11A, RAB11FIP3,
RAB11FIP5, RAB27B, RAB38, RAB40B, RAI14, RALB, RAMP2, RAPGEF1, RARB, RASGEF1B, RASIP1, RASL11A, RAVER2, RBBP9, RBFOX2, RBL2, RBM11, RBM38, RBP1, RBPMS2, RCAN3, RCN3, REEP2, RHBDF1, RHOC,
RHOF, RHOJ, RIC8B, RILP, RIN2, RINT1, RNASE10, RNF125, RNF144B, RNF208, ROBO1, ROBO4, ROCK2, RORA, RORC, RPS6KA6, RRAS, RTKN, RTN2, RUFY2, RUFY4, RUNX1T1, RYK, S100A16, S1PR4,
SACK1G, SAMD12, SBF2, SC5D, SCAMP1, SCARF1, SCMH1, SCRN1, SDC2, SDC4, SDF4, SDSL, SEC14L2, SELENOM, SELENON, SELENOW, SEMA3F, SEPTIN8, SERPING1, SERPINH1, SETBP1, SFRP1, SFRP2, SGMS1, SH2D6,
SH3BGRL2, SH3GL3, SH3YL1, SHANK3, SHISA9, SHPK, SHROOM3, SKI, SLA2, SLAMF1, SLC12A2, SLC16A2, SLC16A5, SLC16A9, SLC17A8, SLC18A2, SLC18B1, SLC22A17, SLC24A5, SLC25A1, SLC25A11, SLC25A35, SLC25A36, SLC25A42, SLC26A1,
SLC27A4, SLC27A6, SLC35E4, SLC38A3, SLC39A13, SLC44A1, SLC48A1, SLC4A2, SLC50A1, SLC6A15, SLC8A1, SMARCA2, SMARCD3, SMIM1, SMIM5, SMPD1, SMPDL3A, SMTNL1, SNAP47, SNCAIP, SNRPN, SOCS2, SORD, SOX18, SOX6,
SPIRE1, SPMIP4, SPNS2, SPO11, SQOR, SQSTM1, SRC, SRD5A1, SRGAP3, SRXN1, SSPN, ST3GAL1, ST6GALNAC6, ST7, STARD10, STARD13, STIM1, STK25, STPG3, STXBP1, SULT1A1, SVIL, SYDE1, SYNE2, SYNRG,
SYT11, TAL1, TARBP2, TBC1D12, TBC1D20, TBC1D8, TBXAS1, TCAF1, TCEAL1, TCEAL3, TCF15, TCF7L1, TCTA, TEAD3, TEK, TENT5C, TFPI, TFR2, TGFB1I1, TGFB3, TGFBR3, TGM2, TGM5, THRB, TIE1,
TIMP3, TINAGL1, TLCD5, TLE6, TLR2, TM4SF1, TM6SF2, TM7SF3, TMEM140, TMEM164, TMEM204, TMEM254, TMEM271, TMEM40, TMEM88, TMOD1, TMTC2, TMTC4, TNFRSF25, TNFSF12, TNFSF4, TNNI3, TNNT1, TNS1, TNS2,
TOM1L1, TOM1L2, TOR4A, TPM1, TRAF1, TRAIP, TRIB3, TRIM3, TRIM47, TRIP6, TRPC6, TRPM5, TSC22D3, TSPAN12, TSPAN3, TSPAN4, TTC23, TTC28, TTC39B, TXNIP, TXNRD3, UBA7, UBL7, UGT8, ULK1,
UNC119, UNC13A, UNC13B, UNC13D, UNC45B, UNC5CL, UPP1, USP44, USP54, VAMP5, VDR, VEGFC, VILL, VIPR2, VNN1, VOPP1, VSIG2, VWF, WBP1L, WFDC2, WLS, XBP1, XDH, XYLT2, YES1,
YPEL4, ZBTB4, ZCCHC14, ZCCHC18, ZCCHC3, ZDHHC1, ZFP37, ZFYVE9, ZMAT1, ZNF23, ZNF395, ZNF467, ZNF521, ZNF532, ZNF691, ZNF711, ZNF827, ZSWIM6, ZXDC

Decreased expression (662):
GOLM1, QPCT, B4GALNT1, P2RY14, CAPN11, SERPINI1, TGFBI, GIPR, ATP8B4, INA, C3orf52, POLR1E, ESCO2, SUCLG1, CASP3, IL10RA, WDR62, RAD54L, IL12RB2, GPX1, TGIF1, IDH3G, ARAP2, E2F8, RUNX2,
CSRNP1, HNF4A, FNDC7, SPC24, SSTR2, CKM, ADAM19, UBQLNL, HSPD1, MCM7, TICAM2, DAP, PTGER2, SOX4, NCAPG2, FYB1, GRB7, KIF20A, CBR4, GAPDH, CYCS, NUF2, SUMO2, ZNF704, HAT1,
KCNG1, POLA1, PBX4, TMEM156, EBF1, TBX15, TRIM16, TIMELESS, PCDHA8, ACTG1, CDCA8, TMEM69, RGSL1, TMEM150B, CD96, CMTM7, RTKN2, HK3, KIF11, CEP164, CD53, PLEKHG4, RUNX3, SLC38A1, TARDBP,
TTLL9, GZMA, TM6SF1, FAM3B, PTGIR, ADAM2, PRSS16, LY6G5B, FBXO5, CCL5, IGLL1, DEPDC1B, NDC80, CD52, EMP1, CD44, KIF14, GTPBP4, MIS18BP1, FAM117A, NCAPG, ANP32E, RTP4, LZIC, TENT5A,
HMMR, SASS6, DTYMK, TCP1, TAF1D, CD48, FAAH, SLC22A3, BORA, CCNB1, XRN2, DEPDC1, ABRACL, DLGAP5, LTC4S, ACE, PRIM1, ARHGAP11A, TIPE2, NMRAL1, MCM8, PKP1, IL15, BTLA, TLR8,
AADAT, POC1A, BUB1, H3-3A, FANCA, TTLL11, BCL11B, DDX39B, FCRL6, CCNB2, PMS1, AURKB, UBXN11, BZW2, JCHAIN, BTK, TALDO1, CPXM2, UBE2C, ANKRD22, HAAO, NASP, CENPK, PTGDS, SCG3,
FSIP2, EPHA7, PAQR5, STN1, PNMA8A, CHEK1, DNTT, PLLP, IL6, STAC2, SCUBE3, OMG, BRIP1, BAZ1A, HHLA1, DCHS2, CSF3R, ICOS, GTPBP1, ARL11, UHRF1, SLAMF7, MLEC, SLC34A3, ELOVL5,
PHF14, GLDC, CKS1B, SSH2, KIF20B, SELPLG, ADGRG3, NOP58, CCR7, CALR, BRCA1, SNTB1, TRPV5, TMSB10, KCNA4, APOBEC3H, HLA-DMA, CD300LB, OLA1, AARSD1, SNRPD3, PAX5, HLA-DOA, ZWILCH, PA2G4,
TACSTD2, TLR5, CST7, EVI2B, KRT12, SNRPE, ROR2, MILR1, SMOC1, FH, CALHM2, CAMK2A, IPCEF1, TCERG1L, TFDP1, HSPB9, REL, TMPRSS7, PPIA, MS4A2, ELL3, NCR1, SOCS3, IL7R, PNO1,
OLFM3, TES, MYO3A, HSPE1, RBBP4, RBM47, CDCA5, NDUFB1, CENPE, XRRA1, IFI27L2, KIF22, PLP2, USP26, TMPRSS4, BUB1B, LYPD6B, MELK, KIF15, HENMT1, CCR2, RNASE12, CYP11A1, STAB1, IL12A,
CENPI, LITAF, LHFPL2, CKAP2, TCHH, MAP7D2, TEX26, PALM, KNSTRN, XRCC5, HLA-DOB, U2AF1, ULBP1, MSRA, NCAPH, MAP3K19, VAV3, NCAPD2, IL18R1, GMNN, ASPRV1, EDN1, UBASH3A, CHST8, ASS1,
NAALADL1, CD300C, CDC45, CCR1, KLRK1, CENPF, ADGRG5, CNTRL, LAMB3, BATF3, MGAT1, BCLAF3, RASAL1, CDC6, ZAP70, PMAIP1, DOCK8, POSTN, GPR22, LSM3, NKG7, SLC25A5, MAGOHB, TNF, HCST,
RBFOX3, CX3CR1, ARHGAP30, ID3, EME1, SH2D2A, GTF2F2, PINX1, DHFR, SRPK1, NLRC3, CCNA2, SPDL1, CDS1, RGS19, CLNK, NUTF2, KBTBD11, WDHD1, ELAVL2, NAPSA, ECT2, SLAMF6, SRSF3, IL18RAP,
KCNJ14, PSRC1, GPR171, LRTM3, PRR15L, IL10RB, TROAP, DGKK, HELLS, TESPA1, SYNGR4, LARP6, LAX1, STMN1, SGO1, DTX4, FSIP1, CDCA7, ARPC3, NUP62, RFTN2, PRG3, SLC2A7, PARVG, FLT3,
DRC7, COX6A2, MIF, BIRC5, CIMAP3, DTL, RBBP8, RAG1, GRIP2, BAIAP3, STEAP3, EIF3M, CD160, MKI67, CDCA3, CDK6, CD37, TDG, MPHOSPH10, BLNK, SNRPA1, XPC, CEP55, C4orf17, CD2,
PANX1, AP3S1, RRM1, CENPM, BTG2, ASPM, TOP2A, ALPK2, SIT1, DNALI1, HPRT1, ID2, EFCAB11, AFP, CRIP1, PLA2G4B, SLC4A8, CDC25C, TMED9, DSCC1, GPT, GLIPR1, LAPTM5, RPL3L, IKZF3,
CBX1, FBLN7, PDGFRB, BAALC, LGALS9, SEMA3D, RBM3, TTC9, GPR65, TCF19, RUBCNL, ITGAX, RNASEH2B, TTC13, UCP2, RAD51B, SLC2A6, RFC2, SEC11C, CENPH, MUC13, P2RY2, CCDC85A, ITGAL, CLEC4D,
RAD54B, LY9, RGS8, RPL36AL, SLF1, KIF23, CSF2RB, CIP2A, HCAR2, C1orf54, PSPH, PRSS57, SYCE2, CD7, KCP, CEP85, DOCK5, MC5R, SDC1, CPA3, KNL1, DRC11L, C17orf67, SNTB2, SLCO3A1,
OVOL1, SLBP, ARHGAP15, KIF2C, PIWIL2, DYNLL1, IRF2BP2, CDK1, CLSPN, PCLAF, GINS1, FANCD2, GNA14, HAVCR2, NLRP3, CCDC170, SKA1, TMEM35A, RP1, CEP128, GNB3, KPNA3, AKAP12, ANXA2, SH2D5,
PLCH1, ANKLE1, JAML, PRC1, SPNS3, MYC, CLEC4E, SLC17A3, HNRNPA2B1, CGAS, CENPW, TUBA1B, SPTSSA, FHL2, RAD51, ATAD2, CD27, RMI2, FCER1A, USP18, F13A1, HINT1, TMPRSS3, FUT7, RAD18,
OR6Y1, KCTD12, MCUB, BTNL9, IL1R1, RP2, SRSF7, SLC16A11, SLIT3, LY6D, WDR49, RNF150, CD6, ALG8, S100A10, MAD2L1, GPR33, GDI2, SYNCRIP, NUCLEOLIN, GEMIN8, FFAR2, GNL3, ITGA2, SHMT1,
SELL, BIN1, KDM8, ADGRL4, ARID5A, RGS2, DDX4, KIF17, DSPP, TNFSF8, EFCAB5, RINL, ARPP21, LRR1, MACROH2A1, LMNB1, SNRPD1, NPM1, KMO, SCIN, RRM2, PLEK, DNASE2, TKTL1, PBK,
GGT5, NRM, TNC, RABGAP1L, COXFA4, PIMREG, ACADS, HSH2D, RAMP1, GSTO1, CUX1, FBP1, CD226, TSPAN2, PTMA, RNF182, LCK, CDCA4, CKS2, FOXM1, LIG1, CD34, SH3BGRL3, TYMS, TUBA1A,
ELF1, SLC26A11, H2AZ1, CBLN4, SMC6, SMC4, TUBE1, CD33, UNG, TFF1, LPXN, USP1, BPIFC, TASL, PCNA, PACC1, ORC1, VLDLR, LIN9, RPP40, B9D2, CIROZ, SKA3, EIF4A1, ERP29,
CCNF, CACNA1F, TRA2B, PLPPR1, HUNK, CENPA, TTK, CLDN23, CAP1, STING1, TBC1D5, SMC2, APEX1, SHCBP1, XCR1, PIK3R3, TRIM17, ARHGEF39, PLCXD2, UBE2A, DNAJC6, GEN1, C4orf46, B3GNT5, GCSAM,
KCNA3, SATB1, PLPPR3, CD180, CHDH, PLAC8, HNRNPA3, TKT, RAD51AP1, FGF3, GPC3, KIF4A, LAT2, CD244, OSBPL5, CEBPA, GPR18, CKAP2L, HMGB2, NEIL3, CENPN, MMP2, NUDT1, GPBAR1, GPX6,
PSMB7, RYR1, TK1, NUSAP1, FKBP3, PKIB, DEPP1, SHISAL1, GZMB, TPX2, PADI2, DGLUCY

Set: GSE139911_0_v_4_dnmt3a_mouse
control rp rna seq strain c57bl/6 wild type age 8 weeks cre driver vav restricted progenitor vs dnmt3ako hsc rna seq strain c57bl/6 dnmt3a ko age 8 weeks cre driver vav hematopoietic stem cell (RummaGEO, )
Study: GSE139911
Link: https://rummageo.com/term-search?q=GSE139911
